Organism: Homo sapiens
Source: Harmonizome dataset NIBR DRUG-seq U2OS MoA Box Gene Expression Profiles
Set type: drug perturbation
Association: gene-drug perturbation associations by differential expression of gene following drug perturbation
Measurement: gene expression by RNA-seq

Increased expression (2):
- SCD (stearoyl-CoA desaturase)
- MBD3L5 (methyl-CpG binding domain protein 3 like 5)

Decreased expression (1):
COTL1

Gene set: BA-38-XM43_10uM
Dose=10uM, Paxilline targeting KCNMA1, KCNMB1 (Novartis, 105008)
Link: https://pubchem.ncbi.nlm.nih.gov/compound/105008
